Gene set: CPC015 MCF7 24H-mycophenolate mofetil-10.0
Species: Homo sapiens
Database: Enrichr library LINCS L1000 Chem Pert
Set type: genes differentially expressed after treatment with a drug or compound
Resource: https://clue.io/

Up-regulated or higher (91):
FRS2, NR1H2, DCAF11, ICAM2, TIPARP, PPWD1, CDKN1C, CYP1A2, GNL3L, IDH2, PLEKHH3, ZNF821, CFAP68, DDR2, ETV2, RSU1, CFLAR, HIC2, DR1, DUSP22, OR10J1, IL21R, IQGAP1, CTAGE11P, CA14,
PWP1, ELK1, PRG4, CDH8, CEP68, CALU, CRYZ, ACKR4, CLU, AKR7A2, MYLK, SH3BP5, ELP4, ADAP2, HNRNPM, GRK6, FOSL1, L1CAM, BIRC2, FDFT1, CFH, BMP15, FOXL1, PTPRC, SORBS3,
CACNB2, FBXW10B, EFNB2, FERMT2, ADCYAP1, FRYL, GTF2H3, CLASP2, IP6K2, CDKN2D, COIL, DST, GTPBP8, PROS1, PLCB3, RAC2, ATXN2L, PSMA7, HERC5, ATRAID, KBTBD11, CRY2, CKB, JPT2, ERG28,
ADH5, FOXI1, JMJD7, UBQLN2, ALDH1L1, FOXC2, CA3, FAM163A, CHMP7, MIA2, WSB1, ENSA, HTR5A, EIF4G1, FBXO24, CLEC4A

Down-regulated or lower (102):
ABCC6 ABCC8 ABHD2 ADAM22 ADAM5 ADRB2 AMH ANKLE2 ANXA3 ANXA5 APBA1 ARF1 ARID5A ARL1 ARL6IP4 ASAP3 ASRGL1 ATF7IP BCKDHB BMP1 BPI BTD CALB1 CALML4 CARMIL1
CCDC25 CCND2 CD7 CDC123 CDC14A CDH18 CDK2 CEACAM21 CETP CIB2 CLPTM1 CNTRL COBLL1 COL11A2 CRLF2 CROCC CYP51A1 DAXX DEGS1 DGKA DLX4 DNAJC9 DOCK6 DPP6 EED
EIF4G1 ELOC EMP1 ERP44 EXOSC4 FBN1 FGF18 FGFR2 FKBP14 FOS FXYD3 GABRE GABRQ GAD1 GART GAS7 GFI1B GFRA2 GIP GJB5 GK GORASP2 GPX7 GRAMD4 GRIA3
GRID2 GRM2 HGFAC KXD1 L1CAM LPGAT1 MAP4K5 MNAT1 NIPSNAP2 NOP14-AS1 NPC1 PNOC PRKACA REX1BD RFC2 SEC22B SINHCAF SLC19A4P STAT5B TENT5A THAP11 TIMM17B TNIP1 UBE3B UBE3C
URI1 USP7
